Organism: Homo sapiens
Source: Enrichr library LINCS L1000 Chem Pert
Set type: genes differentially expressed after treatment with a drug or compound
Resource: https://clue.io/

Up-regulated or higher (80):
NFKB2, CYP2A7, BFSP2, APOA1, CREG1, RASA1, LHCGR, TAF7L, DR1, FBXL12, NAXD, FAM174C, DST, PIN1P1, NPAS2, PDE3B, ETV2, CA5BP1, ADH5, BCL7B, EMG1, C1QA, CAMK2B, ODR4, ZWINT,
PNP, CA4, CCND2, ADIPOR1, PAGR1, EPOR, GHR, ECEL1, RENBP, AHCYL2, SRCAP, EI24, AP1S1, VCAM1, DNMT3L, CFH, NFIB, ANKRA2, ELK1, BMP15, CHRDL1, GRWD1, AKR1C2, CDK10, KCTD14,
GCAT, TAF1A, BCL7C, HDAC6, CACNA1D, ZWILCH, MPIG6B, PRPSAP2, ZNF91, ZNF813, ATP6V0A2, ZSWIM1, TMEM97, KCNJ12, TALDO1, C1QB, ARID1A, ARHGAP28, COPZ2, ZNF816, ANGEL2, CDKN2A, EXT1, ZNF814, ALMS1,
MRPS12, ITGB1BP1, CD58, FASTKD5, TANC2

Down-regulated or lower (56):
AASDHPPT, ACSBG1, ACTR2, ACTR5, AKT3, APOBEC3G, ARHGAP25, ARL3, ATP6V0E1, BICD2, BLCAP, BLTP1, C1orf56, CADM4, CALY, CAMK2G, CASP10, CCL19, CD47, CDH6, CDKN1C, CHD3, COL10A1, CROCCP3, CRY2,
CRYZ, CTSE, DCK, DSP, EED, EIF3M, ELK4, EPHB1, EPRS1, ESRRG, ETHE1, FHL1, FKBP11, FTSJ1, FZD1, GAPDH, GDI2, GPR65, HAX1, IFT81, KNG1, LINC00652, MEF2C, MVB12B, MYBL2,
NIPSNAP1, SH3BP5, TIMM9, UBE2L6, URI1, ZC2HC1C

Gene set: CPC010 PC3 24H-vorinostat-10.0
